# CPC002 VCAP 24H-parthenolide-10.0

Organism: Homo sapiens
Source: Enrichr library LINCS L1000 Chem Pert
Set type: genes differentially expressed after treatment with a drug or compound
Resource: https://clue.io/

Up-regulated or higher (193):
AASS, ABAT, ABCA1, ABR, ADAM11, ADCK2, ADD3, ADRA1A, ADRB3, AKAP9, AKR1C2, ALDH3A1, ALDOB, ALOX5AP, AMT, AMZ2, ANKMY1, ANKRD12, ANP32A, APEH, APOB, APOE, APPBP2, ARHGAP12, ARHGAP33,
ARHGEF3, ARID1A, ARL2BP, ARPC2, ARSL, ASF1A, ASIC2, ASMT, ATAD2, ATP6V1C1, ATXN10, AURKA, B9D2, BEX4, BMP3, BNC2, BOP1, BTN3A3, C11orf71, C12orf43, CACNA1D, CACNA1I, CANT1, CAPRIN1, CARD10,
CASKIN2, CAV2, CCDC59, CCNF, CCR3, CD33, CD40, CD44, CD80, CD81, CD93, CDH15, CDHR1, CDK1, CDKN1C, CDX1, CEBPD, CELF3, CEP97, CFH, CGGBP1, CHN2, CLASP2, CLEC4A, CLN3,
CLOCK, CMKLR1, CORO2B, CORT, COTL1, CRBN, CREB1, CRIM1, CSN3, CT62, CTF1, CUL5, CXXC1, DCUN1D4, DDB2, DDIT4, DENND5B, DLGAP4, DNMT3L, DPYSL3, DRD1, DTL, DYNC1LI1, EDEM3, EHD1,
ELP4, ENTPD6, EP300, ERAP1, ERG, ERG28, ERGIC3, ERLIN1, ETV2, FAM184A, FBL, FBXO42, FDFT1, FDX1, FKBP1A, FOXC2, FOXF1, FRS2, GADD45A, GALE, GAPDH, GARRE1, GDI2, GJB3, GLP2R,
GLRA3, GLRX5, GNAI3, GPR22, GPRASP3, GSTM1, GSTZ1, GTF2E2, GTSE1, HBB, HCCS, HCG4B, HEMK1, HLF, HNRNPA3, HSPH1, ICAM3, IL16, IL17RC, INVS, KCND3, KCNJ1, KDR, KIAA0753, KIF18B,
LOC100170939, LOXL1, LSM14A, LYRM1, MAGEB2, MBNL2, MELK, METTL4, NOC2L, NPRL2, NRF1, NTRK2, PKIG, PKLR, PKP3, PMM2, POLD4, PRCP, PTK2B, PUDP, RABL6, RAC2, RAD50, RNF34, RPAP1,
SKIC2, SLC35F6, SLC37A4, SNHG20, SOX11, SPACA9, STK10, SYNGR3, TMEM258, TMEM97, TP53, TRIM13, TSEN2, USP14, WASHC3, XK, ZNF329, ZNF451

Down-regulated or lower (114):
ACAT2, AGGF1, AHI1, AKTIP, ALDH3B1, AMN, ANAPC5, ANO10, APOC4, APOOL, ARL4A, ASGR2, ATP2A3, ATP8B2, ATXN2L, AURKA, BRCA2, CALM3, CASC3, CBFA2T2, CCDC30, CD24, CD3E, CD82, CDC23,
CDC40, CEP290, CEP83, CEP85, CHST3, CLINT1, COPB2, COPS7B, COPS8, CPEB1, CRX, CYP1A1, CYP51A1, DECR2, DKC1, DLGAP1, DNAJB4, DNAJC24, DOCK9, DPT, EFCAB14, EFHC1, EFHC2, EFHD1, ELAVL2,
EPS8L2, ETF1, FBLN1, FOLH1, GABRA6, GMDS, GMFB, GNA11, GNAI1, GPR135, GPR137, GULP1, HAB1, HAO2, HGF, HNRNPL, HUNK, HUS1, IKBKE, INO80B, INTS3, ITCH, KCND3, KCNJ13, KCNJ14,
LINC01565, LMX1B, LPGAT1, MAPKAPK2, ME2, NHLRC2, NPM1, NPR1, NR2E3, NUP210, NUS1P3, OSBPL7, PARM1, PCLAF, PLCB3, PRDM16, PRKACA, PRPF18, PSMG1, RECK, RLBP1, SMNDC1, SPTAN1, STXBP1, TEDC2,
TENT4A, TOX4, TP53BP1, TRAM2, TRAPPC13, YRDC, ZNF287, ZNF783, ZNF79, ZNF839, ZNHIT2, ZNHIT6, ZP2, ZPBP
